Organism: Homo sapiens
Source: Enrichr library LINCS L1000 Chem Pert
Set type: genes differentially expressed after treatment with a drug or compound
Resource: https://clue.io/

Up-regulated or higher (28):
CALY, HNF4G, ATP6V1E1, CPA2, ZSCAN2, CLN3, NUSAP1, HHEX, ADAMTS7, REG1CP, CD81, KCNK1, CEP104, APOO, GTF2E2, ALDOC, ZNF862, FGF6, AMDHD2, GABRA3, CACNA1I, PPP2R5B, NOTCH1, BLTP1, CALU,
ATG12, ABCA5, ZNF91

Down-regulated or lower (8):
NPAS2 CYP2E1 HTR3A RPL18 GABRP HTR5A ESR1 ETAA1

Gene list: CPC015 MCF7 6H-ouabain-10.0
